Organism: Homo sapiens
Source: Harmonizome dataset LINCS L1000 CMAP Signatures of Differentially Expressed Genes for Small Molecules
Set type: small molecule perturbation
Association: gene-small molecule associations by differential expression of gene following small molecule perturbation
Measurement: gene expression by L1000 assay

Increased expression (152):
VTCN1, SCGB2A2, PCK1, RCAN2, HHEX, ANGPTL2, MARCHF6, ERBB4, CFI, MEF2C, IKZF1, ATP2B1, ITGA4, SYNE3, RHOBTB3, MAN1C1, AGT, CALB1, GAP43, MAFB, MBP, TYROBP, EXPH5, SERPINF1, CDKN1A,
PTGS1, STMN2, FOLR1, GPX3, NID1, ACKR3, LRRC17, HBB, IGFBP5, CALCRL, DAB2, DOK5, HMOX1, FN1, NQO1, MIR9-1HG, PFKL, GATM, APOE, BPHL, TENT5A, EZR, FHL1, TPSB2, GNAI1,
TPSAB1, ANXA9, UCP2, SPON1, GPNMB, SERPINA3, ZIC1, PPARD, 1060P11.3, PAX8, SST, APOC2, FEZ1, CADM1, NMT2, JUP, MAPT, H2BC12, A2M, PLTP, SLC1A3, IL1R1, C6orf62, AKAP9, SAMSN1,
CYBA, G0S2, GPRC5B, AIF1, MATN2, CDH3, TXNIP, IGFBP3, FAM107A, TRAK2, EPHX1, ALDH6A1, PLPPR4, ME1, GPM6B, PAM, GSTM3, TRIM36, DKK3, QPRT, CCR1, SPARCL1, AKAP12, LOC100505650, LAPTM5,
SORL1, TENM4, CEP57, SULF1, CHI3L1, H1-2, BLNK, BMP2, PEG3, LGALS3, AQP1, HDAC9, ST18, DIRAS3, GUCY1B1, EFNB2, CTSB, BACE1, CPE, SC5D, ID4, GPM6A, ZSCAN18, MXRA5, CLEC2B,
PLVAP, ALDH5A1, PHYH, FCER1G, APPBP2, TSPAN7, KCTD12, CD300A, CD14, FZD7, RBP1, PLPP3, DNAJC6, ZNF91, TMEM45A, PTPRC, SLC7A8, REEP5, DSP, CD163, BACE2, NRCAM, ATG12, RNASET2, LRRN3,
FCGR2B, SDC2

Decreased expression (84):
- CDC20 (cell division cycle 20)
- OPN3 (opsin 3)
- OAT (ornithine aminotransferase)
- ADGRG2 (adhesion G protein-coupled receptor G2)
- RGS13 (regulator of G protein signaling 13)
- CYCS (cytochrome c, somatic)
- YWHAB (tyrosine 3-monooxygenase/tryptophan 5-monooxygenase activation protein beta)
- TCN1 (transcobalamin 1)
- CMAHP (cytidine monophospho-N-acetylneuraminic acid hydroxylase, pseudogene)
- PNP (purine nucleoside phosphorylase)
- HNRNPAB (heterogeneous nuclear ribonucleoprotein A/B)
- MTHFD2 (methylenetetrahydrofolate dehydrogenase (NADP+ dependent) 2, methenyltetrahydrofolate cyclohydrolase)
- TBL1X (transducin beta like 1 X-linked)
- GALE (UDP-galactose-4-epimerase)
- HSPD1 (heat shock protein family D (Hsp60) member 1)
- CEACAM6 (CEA cell adhesion molecule 6)
- HK1 (hexokinase 1)
- SLIRP (SRA stem-loop interacting RNA binding protein)
- PLPP2 (phospholipid phosphatase 2)
- ANXA3 (annexin A3)
- UAP1 (UDP-N-acetylglucosamine pyrophosphorylase 1)
- LBR (lamin B receptor)
- AMIGO2 (adhesion molecule with Ig like domain 2)
- CEACAM5 (CEA cell adhesion molecule 5)
- CCT3 (chaperonin containing TCP1 subunit 3)
- PRPS2 (phosphoribosyl pyrophosphate synthetase 2)
- KPNA2 (karyopherin subunit alpha 2)
- ELAVL1 (ELAV like RNA binding protein 1)
- H2AZ2 (H2A.Z variant histone 2)
- EMG1 (EMG1 N1-specific pseudouridine methyltransferase)
- GABRP (gamma-aminobutyric acid type A receptor subunit pi)
- ALCAM (activated leukocyte cell adhesion molecule)
- DDIT4 (DNA damage inducible transcript 4)
- ARNT2 (aryl hydrocarbon receptor nuclear translocator 2)
- LDLR (low density lipoprotein receptor)
- CKS2 (CDC28 protein kinase regulatory subunit 2)
- CCNA2 (cyclin A2)
- KRT81 (keratin 81)
- JADE2 (jade family PHD finger 2)
- PCNA (proliferating cell nuclear antigen)
- CDC25B (cell division cycle 25B)
- DNAJA1 (DnaJ heat shock protein family (Hsp40) member A1)
- STUB1 (STIP1 homology and U-box containing protein 1)
- FABP5 (fatty acid binding protein 5)
- PACSIN2 (protein kinase C and casein kinase substrate in neurons 2)
- KIF14 (kinesin family member 14)
- DNAJC9 (DnaJ heat shock protein family (Hsp40) member C9)
- TUBA4A (tubulin alpha 4a)
- VIM (vimentin)
- AQP3 (aquaporin 3 (Gill blood group))
- HSPA8 (heat shock protein family A (Hsp70) member 8)
- HSPA1A (heat shock protein family A (Hsp70) member 1A)
- DPYSL2 (dihydropyrimidinase like 2)
- GABRE (gamma-aminobutyric acid type A receptor subunit epsilon)
- PSMA7 (proteasome 20S subunit alpha 7)
- GCH1 (GTP cyclohydrolase 1)
- TUBA1A (tubulin alpha 1a)
- B4GALT5 (beta-1,4-galactosyltransferase 5)
- CSE1L (chromosome segregation 1 like)
- TXN (thioredoxin)
- CARD10 (caspase recruitment domain family member 10)
- TST (thiosulfate sulfurtransferase)
- SFRP1 (secreted frizzled related protein 1)
- SEPHS1 (selenophosphate synthetase 1)
- LSM5 (LSM5 homolog, U6 small nuclear RNA and mRNA degradation associated)
- MRPS16 (mitochondrial ribosomal protein S16)
- ANP32B (acidic nuclear phosphoprotein 32 family member B)
- FSTL1 (follistatin like 1)
- PLAC8 (placenta associated 8)
- JCHAIN (joining chain of multimeric IgA and IgM)
- TXLNA (taxilin alpha)
- HSPH1 (heat shock protein family H (Hsp110) member 1)
- EZH2 (enhancer of zeste 2 polycomb repressive complex 2 subunit)
- COL9A3 (collagen type IX alpha 3 chain)
- UBE3C (ubiquitin protein ligase E3C)
- TIMM17B (translocase of inner mitochondrial membrane 17B)
- MICALL1 (MICAL like 1)
- ATP6V1D (ATPase H+ transporting V1 subunit D)
- AKAP1 (A-kinase anchoring protein 1)
- HSP90AA1 (heat shock protein 90 alpha family class A member 1)
- PSME2 (proteasome activator subunit 2)
- KRT7 (keratin 7)
- G3BP1 (G3BP stress granule assembly factor 1)
- TGFBR2 (transforming growth factor beta receptor 2)

Gene list: BRD-K19220233_JNK-9L_MCF10A_24_h_3.33_um
